Gene set: Sulfamethoxazole-1000 mg/kg in Water-Rat-Kidney-5d
Species: Rattus norvegicus
Database: Enrichr library DrugMatrix
Set type: genes differentially expressed in rat or human cells and tissues after a compound
Resource: https://ntp.niehs.nih.gov/drugmatrix/

Up-regulated or higher (376):
Acaa1b, Acaa2, Acadl, Acadm, Acads, Acadvl, Acat1, Acsl4, Actl6a, Adi1, Auh, Agrn, Agxt2, Ahcy, Aif1, Akr1b1, Akr7a3, Alad, Alas2, Amacr, Anapc2, Ankrd13c, Anxa1, Arf4, Arf5,
Arl1, Arl6ip5, Atp1b1, Atp5mc1, Atp5mc2, Atp5mc3, Atp5pb, Atp5po, Atp6v0e2, Atp6v1h, B3galnt1, Babam2, Bbs2, Bckdhb, Bex3, Bola1, Brk1, Brox, Bsg, C13h1orf116, C18h18orf32, C1galt1c1, C1h11orf58, C1qa, C1qc,
C5h1orf174, C5h1orf210, Calm2, Calml4, Canx, Cbr4, Ccl6, Cd74, Cdc50a, Cdh1, Cdk1, Cdk19, Ces1c, Cggbp1, Chmp5, Chrac1, Churc1, Ciao2a, Cib1, Clec4a3, Clk4, Cln6, Clns1a, Cltrn, Cmbl,
Cnn3, Commd6, Comt, Cope, Coprs, Coq3, Cox14, Cox7a2l, Cp, Cpa3, Crb3, Crem, Cstb, Ctsf, Ctsl, Cxcl11, Cxcl12, Cyb5a, Cyp51, Dab2ip, Dcn, Ddx27, Decr1, Defb1, Dennd6a,
Diaph1, Dnaja2, Dnajc15, Dnajc24, Dnpep, Dstn, Dus1l, Dusp11, Dusp7, Eef1b2, Eif2s1, Eif4a1, Eif4e, Eif5, Emc10, Emc3, Ephx2, Erlin1, Ezr, Fahd2a, Fbxl5, Fbxw5, Fcgrt, Fgf9, Fkbp5,
Flna, Fmc1, G0s2, G3bp2, Gadd45gip1, Gbe1, Gchfr, Ggh, Gk, Gnmt, Gpx3, Gpx8, Grpel1, Gsta2, Gsta3, Gstp1, Guk1, Hikeshi, Hmga2, Hnrnpa1, Hopx, Hpgd, Hprt1, Hsd17b10, Hspe1,
Hypk, Idh3g, Irf7, Itm2c, Itpa, Kcna2, Kdelr2, Khk, Kifc1, Klc4, Pnp, Lage3, Ldha, Ldhal1, Lgals3, Lias, Lmbrd1, LOC100910973, LOC690768, Lrrc42, Ltap1, Lyz2, Macir, Macrod1, Mat2b,
Mbl1, Mccc1, Med21, Mgmt, Mgst1, Mier1, Mmp11, Mmp14, Mrpl15, Mrpl21, Mrpl28, Mrpl32, Mrpl9, Mrps33, Mrps7, Msrb1, Mtmr6, Nap1l4, Napa, Nat8f3, Naxd, Naxe, Ncbp1, Ndufb8, Ndufv2,
Nedd8, Nek7, Nfe2l2, Cbfb, Nit2, Nme1, Notch2, Npm1, Nubp1, Nudt16l1, Oas1k, Paxx, Pbld1, Pdcd2, Pdcd6ip, Pef1, Pex39, Pfdn1, Pfdn5, Pgam1, Pgap6, Pgrmc1, Pi4ka, Plac8, Plekhf1,
Plrg1, Pmpca, Pnpt1, Polr2g, Pop5, Ppie, Ppp1cb, Ppp2ca, Prdx1, Prdx2, Prdx4, Prkd3, Prodh2, Prp2, Prpf4b, Prph, Psma5, Psma6, Psmb10, Psmb3, Psmb4, Psmb7, Psmc2, Psmd6, Psme1,
Rab11a, Rab17, Rab29, Rack1, Rarres2, Rb1, Rbbp7, Rbis, Rbm8a, Rbp1, Rcn3, Rdh10, Retsat, RGD1565157, Rho, Rhoc, Rnaset2, Rnf139, Rnh1, Rpl10, Rpl10a, Rpl12, Rpl13a, Rpl32, Rpl35a,
Rps10, Rps11, Rps15, Rps17, Rps19, Rps20, Rps3a, Rps6, Rpsa, RT1-Da, RT1-DMb, S100a16, S100a4, Sar1b, Scnm1, Scoc, Sdf4, Sec11a, Sec31a, Selenof, Selenoh, Selenow, Sert1, Sertad1, Skic8,
Slc12a2, Slc22a1, Slc22a12, Slc25a4, Slc31a2, Slc7a12, Snx5, Sod1, Sparcl1, Spp1, Spp2, Srsf11, Ssr2, St3gal6, Stmn1, Sub1, Sult1a1, Taf11, Tagln2, Tarbp2, Tbca, Tbce, Tgoln2, Thnsl2, Timcc,
Timm10, Timm23, Timm8a1, Tmed7, Tmem147, Tmem14c, Tmem205, Tmem223, Tmem252, Tmem256, Tmem39b, Tmem50a, Tmt1a, Tnfrsf12a, Tnfrsf9, Tpd52l1, Tpd52l2, Trappc6a, Trir, Trpm7, Tsc22d3, Tsku, Tspan8, Ttc1, Txn1,
Txndc12, Txndc15, Txnl4b, Tyrobp, Uba2, Ube2b, Ube2e2, Ubl3, Unc50, Uqcc2, Urm1, Urod, Use1, Usp3, Uxt, Vim, Vps25, Washc3, Wfdc2, Wls, Wtap, Ybx3, Yipf1, Yipf5, Yrdc,
Zfand6

Down-regulated or lower (224):
Aadat, Abca2, Abhd17c, Acsm2, Acss2, Acta2, Acy1, Adora3, Adss2, Ak3, Akr1a1, Aldh6a1, Anpep, Apcs, Apoo, Arl8b, Aspa, Atp2b1, Atp5f1a, Atp5mf, Atp6ap2, Atp6v1a, Atrnl1, Banf1, Bckdk,
Bkgd, Btg2, C1qbp, Camk2n1, Cbs, Ccs, Cdo1, Cfl1, Chd4, Chordc1, Cisd1, Cisd3, Clp1, Clta, Coa5, Cops9, Copz1, Cpd, Crtap, Cryab, Cryz, Ctbp1, Ctsh, Cul3, Cxxc5,
Cycs, Cyp2e1, Cyp4a8, Dao, Dcxr, Ddit4l, Ddx6, Degs1, Dgkg, Dio1, Dlat, Dpp4, Dusp3, Eef2, Egf, Egln1, Eif4g2, Esd, Ethe1, Fam120a, Fbp1, Fh, Fkbp1a, Fmo1, Fos,
Fxyd2, G6pc1, G6pd, Gal, Galnt2, Gclc, Gclm, Glb1, Glmp, Glod5, Glul, Gmfg, Grhpr, Haao, Hao2, Herpud1, Hnrnpm, Hrg, Hsbp1, Hspa5, Hspa8, Ibsp, Ifrd1, Igfbp5, Igsf11,
Ilk, Immt, Inhbe, Ip6k1, Irf2bpl, Jun, Kank1, Klf9, Larp4b, Ldhb, Lgals8, Lrp2, Lrpap1, Map3k12, Marchf6, Mgll, Micos10, Mif, Mpc1, Mpp1, Mrfap1, Mrpl17, Mrps16, Msl2, Myh9,
Ndel1, Ndfip1, Ndufb7, Ndufs7, Nedd4, Nherf1, Nit1, Nlgn2, Nme2, Nnt, Nptxr, Nt5e, Nudt4, Numb, Osgin1, Oxa1l, Pabir1, Pacc1, Pah, Palm2akap2, Papolb, Pcbp1, Pck1, Pdia3, Pecr,
Pgk1, Plpp3, Pnrc1, Popdc2, Ppfibp1, Ppp2cb, Ppp2r1b, Prelid1, Prkar2a, Prlr, Prss8, Psat1, Psmd2, Psmd3, Pts, Pxmp4, Pyroxd2, Rab11fip5, Rad23b, Rap1gap, Rbpms2, Rere, RGD1564906, Rnasek, Rnf5,
Rpl6, Rraga, Sars1, Sc5d, Sdhb, Secisbp2l, Selenop, Sf3b2, Slc17a5, Slc22a18, Slc25a10, Slc25a25, Slc25a3, Slc25a30, Slc3a1, Slc4a4, Smpd1, Snw1, Snx3, Sostdc1, Sptbn1, Stard7, Stradb, Sumo3, Sypl1,
Tacr1, Tardbp, Thada, Tmem51, Tns1, Tomm22, Tpcn1, Tpp1, Tpt1, Tsc22d1, Tsc22d4, Tubb4b, Txnip, UGT1A6, Umod, Uqcrh, Vdac2, Wbp2, Wdr12, Wsb2, Xylb, Zfp36, Zfp36l1, Zfx
